Organism: Homo sapiens
Source: Enrichr library HDSigDB Human 2021
Set type: gene signatures collected for Huntington's disease research
Resource: https://www.hdinhd.org/

Genes (122):
AAK1, ABHD6, ADRB1, AMPD2, AMY1A, AMY1B, AMY1C, AMY2A, AMY2B, ANP32E, ARRB1, ATP11A, BCAR1, C1QTNF4, CACNG5, CAMK1, CCDC88C, CCL27, CD68, CERK, CGREF1, COL6A1, CPEB2, CX3CL1, DDX18,
DENR, DERL2, DNAJA4, DPH1, DPYSL4, DYNLT1, ENAH, ENO3, ENTPD7, FBXO31, FDX2, FHL1, FKBP1A, FKBP1C, FRYL, GMPR, GNG13, GPSM1, GRB10, GRB14, GRK5, HES6, HIPK2, IER5, IGDCC4,
IGF1, INHBA, IQGAP2, JMJD1C, KRAS, LETMD1, LIN7B, LNX1, LORICRIN, LPIN1, MED12L, MRTFA, MTFP1, MYO5B, NAPG, NPC1, NPR3, OBSL1, OVCA2, OVGP1, PBDC1, PEX13, PGP, PLEKHA2, POP5,
POU3F1, PRKD3, PRKRA, PYCR3, QPCT, RCN2, RESP18, RGS16, RGS8, RIF1, RIOX2, RRP1B, SATB2, SEMA3A, SFXN1, SHISA5, SIMC1, SLCO3A1, SMARCA4, SOCS2, SPART, SRSF1, STAT5B, SYN2, TANC1,
THY1, TLE2, TMCC2, TMEM14B, TMEM14C, TMEM14DP, TMEM14EP, TMEM209, TSPAN13, UBE3C, UGP2, UNC5B, UVRAG, UXS1, VAPB, VMP1, VSTM2B, WNK2, ZBTB17, ZNF467, ZNF704, ZNRF1

Gene list: Cingulate (Cck+), Somatosensory (Cck+) And LGN Interneuron Gene Module PMID19638972
Study: PMID:19638972
